MW-A1-6
Homo sapiens, Enrichr library LINCS L1000 Chem Pert Consensus Sigs

Set type: genes differentially expressed after treatment with a drug or compound
Resource: https://maayanlab.cloud/sigcom-lincs/#/Download

Up-regulated or higher (248):
ABHD11, ADAMTS1, ADH1A, ADO, AHNAK, AHSG, ALB, ALDH1A3, ALOX5AP, ANXA10, ANXA11, APOA1, APOB, APOC1, APOC2, APOL1, ARMCX2, ARPP19, ASCL1, ASL, ATP5MC2, AZGP1, BCHE, C1R, C2CD5,
C3, CACNA1A, CAMKK2, CBS, CCL20, CDC20, CDH1, CDH6, CDKN1B, CFB, CFH, CFHR2, CFI, CHD9, CHMP4A, CIRBP, CLDN3, CLDN4, CLEC11A, COBL, COL16A1, COL1A2, COL3A1, COL9A2, COMT,
CP, CPM, CRABP1, CRP, CSRP1, CX3CR1, CXCL1, CXCL8, CYP4B1, DCPS, DDX3Y, DEFB1, DEPTOR, DIPK1A, DOK5, DPYSL3, EGR1, EIF1AY, ELF3, EMP2, ENPP4, EPN2, ESR1, EYA2, F3,
FAM107A, FAM216A, FMOD, FOLR1, FOSB, FPGS, FXYD3, GC, GDF15, GFRA1, GHR, GLS, GNPTAB, GOLGA8A, GOLGA8H, GPM6B, GPRC5B, GPX1, GRAMD2B, GUSB, HEATR1, HMGB2, HNMT, HP, IGFBP2,
IGFBP4, IL7R, IMPDH2, INHBE, IQGAP2, ISG20L2, ITGA4, ITIH1, ITIH2, ITIH3, KDM5D, KLF6, KRT18, KRT19, KRT7, LAMA4, LAMP3, LBP, LCN2, LGALS3BP, LIF, LIMA1, LRIG1, LSM4, LUM,
MAMLD1, MAN2B1, MATN2, MBP, MECOM, MEIS1, MGLL, MLPH, MRPL12, MT1E, MT1F, MT1M, MUC16, MXRA5, MZB1, NBL1, NETO2, NPAS3, OLFML3, ORM1, OXTR, P2RX4, PAK1IP1, PARP8, PCYOX1L,
PDE9A, PDGFRA, PEG3, PFKP, PGLS, PHLDA2, PLAT, PLEKHA5, PLEKHJ1, POLR2H, POSTN, PPOX, PRAME, PRKACA, PTCH1, PTN, PTP4A3, PTPRA, PTPRN2, PWP1, PYROXD1, REEP1, RFC2, RGS1, RGS4,
RPL10, RPS4Y1, RTN1, SAA4, SCG5, SCGB2A2, SCN3A, SCNN1A, SCUBE2, SEL1L3, SEMA3C, SERPINA3, SFRP1, SH3BP4, SHTN1, SINHCAF, SLC12A8, SLC25A11, SLC7A1, SLPI, SOBP, SORD, SOX11, SPDEF, SPINK1,
ST14, STAG2, STC2, SUCLG2, SYT17, TACSTD2, TAF10, TAF1D, TARBP1, TES, TFF1, TFF3, TFPI2, TFR2, TFRC, TGM2, TLE5, TM4SF1, TM9SF3, TMEM176A, TMEM255A, TMPRSS3, TMT1A, TNFRSF11B, TNFRSF21,
TNFSF10, TOP2A, TP53BP2, TPM4, TRIP6, TSPYL5, TWF1, UCK2, UCP2, VAPB, VDAC1, VLDLR, VNN1, VPS28, WEE1, WFDC2, XCL1, XPNPEP1, XYLT1, ZIC1, ZKSCAN1, ZMAT3, ZNF83

Down-regulated or lower (245):
SC5D, TREM1, PRKCH, SLC47A1, CCDC92, ADM, SLC6A8, SLC31A2, ALDH1A1, IFI27, HBB, CST1, ATP6V0D1, EIF2S3, PLCB3, HLA-DRB1, ARHGAP17, S100A9, NDUFAB1, SMC1A, ACAA2, ATP10D, CYBB, CIAPIN1, S100A8,
PKM, HPSE, NFIL3, LZTFL1, LAP3, RNFT1, SLC27A2, CFD, SLC16A1, MTUS1, CD52, SLC1A4, TUBB2A, CRISP3, XPO7, CLIC3, PDK3, G6PD, KCNJ15, DAPK1, SNX13, MPP1, CEACAM5, PLPP1, PSAP,
ACSL1, MCOLN1, MAFB, RAD23B, TGFBR2, QPCT, REG1B, TRIM37, GLUD2, ITGA6, FOXC1, ZNF185, AGR2, PRDX4, DNAJB9, ERH, HMOX1, MMP9, DLD, CADM1, RDX, BPGM, CEACAM6, S100P, SLC22A3,
TCN1, RAB32, TAF9B, SCML1, AQP1, GSTA4, YTHDF1, CXCL10, YPEL5, SERPINE2, IFI6, PDK4, MAP7, CYB5R1, ATP6V1D, ENPP1, STOM, HTATIP2, ATP6V1G1, HLA-DRA, PIP5K1B, DEFA4, TPP1, AHNAK2, NDNF,
TJP2, CLC, COL15A1, MYO1B, SLC7A7, S100A12, KCTD5, MPO, CNN3, ISCA1, CRAT, ME1, CXCL13, ANGPT1, CKS2, KDM6A, RHOBTB1, RRS1, MFHAS1, MMP12, NCF2, RNF11, PPBP, EMC3, MAP1LC3B,
TLE1, CXCL9, PTGER4, NPTX2, CD14, CTSA, TOB1, DKK1, GNG11, SAP130, CLU, LRRC59, STX3, KCTD12, CCNG2, SIK1, CANT1, AKR1C3, CD59, FGFR2, MS4A1, CD163, NOTCH1, S100A10, PCK1,
RFNG, TESC, NSDHL, TXNDC9, GLRX, CTSZ, TIMP3, DHDDS, PTPN13, CD74, PIK3C2B, RIT1, GCH1, FLRT3, MFAP5, MALL, SLC12A2, HSPA1A, CETN2, NPL, TCIM, NEU1, SLC30A1, CPA3, TM7SF2,
DDX3X, OAT, MDFIC, SLC17A3, ST13, RNF6, BAG3, HSPA8, ABHD4, DMD, IMPA2, OSER1, F2RL1, ABCG2, HACD3, OLFML2B, HOPX, COBLL1, CXCL11, IDI1, PUDP, POLR1D, MMP10, CD36, CHGB,
SELL, POMP, FGFBP1, CEACAM1, PLIN2, RBP4, GOLGA4, SGPP1, SMPDL3A, CR2, DHCR7, HS2ST1, BCAP31, ODC1, FGFR3, GLA, POPDC3, ENPP2, SPINK2, LPIN1, MGAM, CPB1, NAGK, MN1, ZNF222,
ACE2, MERTK, CA4, MARCKS, PKP1, CXCL14, MICB, ZNF586, NQO2, MUC5B, PCOLCE2, AIM2, GNAI1, TBX3, RHOB, IL18, MAGED1, HSD3B2, LBH, RAD51C
